SARS-dORF6_36Hour_23935999_GSE47960
Homo sapiens, Harmonizome dataset GEO Signatures of Differentially Expressed Genes for Viral Infections

Study: GSE47960
Link: http://www.ncbi.nlm.nih.gov/geo/query/acc.cgi?acc=GSE47960
Set type: virus perturbation
Association: gene-virus associations by differential expression of gene following viral infection
Measurement: gene expression by microarray

Increased expression (300):
TRA2B, SNX25, GOLGA8A, METTL3, HERC2P2, RBFA, MST1, SRSF3, ARID4B, LIN52, RBM5, ZNF550, SF1, EIF5, ENTPD6, VAPA, SRSF7, NUP85, ZNF266, RMC1, USP35, ZC3H11A, CXCL2, FOS, AFMID,
STYK1, TBP, ARGLU1, GSTT2, DHX35, CD44, MARK3, C17orf100, LIN7B, SKP2, LOC100653247, PILRB, FSAF1, GUSBP1, FAM156A, SIRPG, MED8, IKBKB, DUSP1, EGFL8, JAML, SH3GLB2, LOC440300, PNISR, ZNF12,
ARMH3, PRP4K, PARP6, SLC19A2, GHRLOS, TARDBP, GUSBP11, CPEB2, LOC155060, CBFA2T2, ERVK13-1, HMGXB4, PITPNB, CPT1B, CDPF1, AKAP8, TFRC, LSM7, FADS2, SETD6, ETV3, PSMD9, NFKBIA, POLR3C, JUNB,
UBE2Q1, ZFP36, KDM3A, RAB24, PTCD3, PIP5K1B, SON, COX8A, SMAD1, ZNF207, SYNCRIP, GON4L, ARPC4-TTLL3, AVIL, FAM218A, MAT2A, ANAPC4, RNF183, TTC32, EVL, ZNF546, CCNL1, GCFC2, ASB9, EIF4A3,
ASH1L-AS1, ANKRD23, DENND5A, ACSM2A, ZNF548, P3H1, LOC202025, MMS19, RASSF9, REV1, UIMC1, NOA1, LOC285074, SLC25A27, INTS6, VMP1, ZNF234, ZNF276, PRDM4, FAM120B, ZNF608, NDUFAF8, DDX17, UCKL1, ZNF37A,
ULK3, N4BP1, LSM12, PTGES3L-AARSD1, BTG2, SULT1A4, TGIF1, JMJD7-PLA2G4B, MND1, TNFAIP2, LEAP2, CHTOP, POLR2B, SRARP, LRRC37B, RPS25, SETD2, HCG18, EID1, BGN, MAFF, GGA1, CD164, AKAP17A, TIAL1,
ZNF37BP, IFRD1, HEMK1, SECISBP2, HES1, COLQ, FAXC, TRPT1, TRIM39, LINC01558, DUSP12, ZC3H12A, DMAC2L, CHKB, FAM135A, NOP58, GPRASP1, KIF23, DDX55, MAPK1, LUC7L3, FGFBP2, COPS3, HPRT1, DDX5,
AK2, MSTO1, UBXN4, DHX15, ST7-AS1, ASB7, TMEM143, LOC253842, MIR29B2CHG, TET2, ATP11A, GPBP1, CSRNP2, ZNF510, TIA1, TBC1D3F, PABPC1L, C16orf86, DTNBP1, CEBPD, RGL2, TUG1, LOC100507217, INO80E, PNKD,
ZCCHC8, YJU2B, MCRS1, ZFP91, EPOR, ZNF471, NDUFAF7, PILRA, PGLYRP4, BTAF1, RRAGA, CDC123, GABRQ, TNFAIP3, METTL26, BORCS7, PPP1R35, LOC100131564, GOLGA8S, LYPLAL1, TTC17, RTTN, HELQ, ARIH2, VEGFA,
MAP3K8, GUSBP4, GOLGA5, SFR1, LTB4R2, SRSF11, SIM2, CRY2, GTF3C4, PPP1R3F, SUZ12, JMJD6, NSUN5, NAIP, ADRB2, SERF2, TMEM161B, GDF15, RANBP3, FOSB, PNN, FEM1B, CTAGE4, METTL17, DCLRE1C,
PLEKHA3, LATS1, RBM6, DOC2B, TRMT10C, DDX3X, ENTR1, TNFRSF25, PAN2, CTSS, HID1, ATP5F1B, WDR45, HEATR6, DESI2, CDK2AP1, TSLIG2, ACVR2A, RPF1, NEIL1, YTHDF2, ABCA2, EGR1, PAOX, CEP76,
RBM23, FNBP4, PMPCB, NXF1, ENGASE, LOC100506458, ADM, ARMCX5, RPS6KB1, PSME4, MFN1, MUS81, PPHLN1, ATXN7L1, DMPK, SMARCAD1, NADSYN1, XPO1, ATAT1, HAUS7, PPP4R3B, ARHGEF7, PIF1, HAPLN4, JMY

Decreased expression (300):
SRD5A1, CDR2L, TOR1AIP2, MFGE8, SLC35D1, DYNC1LI2, GPX1, SORT1, AP1G1, GTF3C6, SPINT2, FAM114A1, KIF1B, LCE5A, DTYMK, FRMD8P1, SIRPA, PLAAT4, RTCA, NCBP1, IL13RA1, NUBP1, TMC6, HSDL1, WNT6,
NDUFC2, PACSIN2, SLC25A51, SLC9D1, GPRC5A, ITPRIPL2, TPD52L2, VGLL3, ATP6AP2, RDX, MPZL1, HLA-DRB3, CASK, BCLAF3, GAS5-AS1, RNFT2, TBC1D16, IGIP, MYH9, SLC30A5, VCL, BACE2, PPFIBP1, IMPDH1, HLA-DRB5,
HPGD, MAP3K5, PLXDC2, SHROOM1, MFSD1, VTI1B, ATP5PD, SLC49A4, STRAP, SDF2L1, MSANTD3, PCDHB12, SLC30A7, CHST3, EIF2S1, MAP3K11, RTL8C, SSR3, HIGD1A, MOB3B, EIF4E3, SQOR, PTPA, MLPH, ZNF785,
WSB2, COG3, UQCRQ, TMEM33, CEP350, COL17A1, MYOF, BLTP1, ALG5, WASHC5, GLI3, ITFG1, DERL1, TPMT, ACTB, KLHL25, ST3GAL2, GGT6, YWHAB, ASPRV1, TM9SF2, PKP4, LOC440461, MGST1, CACUL1,
FBLIM1, PGLS, MXD3, IGF2R, KIF5B, STK4, METTL2B, VPS8, ZBTB38, RCAN1, NAP1L4, ANP32A, STXBP1, CDC27, LAMB3, RWDD4, SEL1L3, SCRN3, FGF13, RFFL, DERA, HNRNPH2, GLRX2, EMC7, ANKRD13C,
PTPRK, ARL6IP5, KIF13B, XPR1, CYP20A1, FTL, SYT12, SF3B3, SYNJ2, RAB5IF, EFR3A, PSMB4, SEC13, FBLN1, DDX6, YEATS2, LAMC1, QKI, SLC16A3, SVIL, ATPSCKMT, UBAP1, TOP2B, CREB1, HADH,
WDR1, DCTN6, ARIH1, TMEM132A, SESN3, UBE2E2, CDK6, UBXN2B, RAB27A, DLD, CDK14, TGFBR2, B4GALT1, PIK3R1, EPCAM, SULF1, CCNQ, IFNAR1, RPS7, CPE, COX7A2, KPNA4, PEA15, HACE1, YBEY,
ZFYVE9, APOLD1, HLA-DRB1, FNTA, PLS1, TBC1D2, LSM5, MAPRE1, CHMP4C, CEMIP2, SUMO2, EIF4H, SAP18, E2F3, CEACAM3, RBFOX2, CAVIN1, COX18, SLC7A6OS, CLN5, SPIN1, FGGY, DOCK8, SAP25, H4C12,
MXRA7, ACOX1, SNTG2, SNX6, NDST1, PIGV, GALNT7, HOXA4, CWC27, IER5L, SNX33, HTATSF1, RNF149, CD34, ZBTB33, CRCP, PNPLA4, FTH1, RAPH1, CARD10, SNIP1, PPP2R3A, LOC100049716, KPNB1, NCOR1,
SCAMP5, MAL2, YIPF5, MRPL51, USP48, NDUFAF6, CNTNAP2, DAGLB, EHHADH, FAM91A1, SPAST, TALDO1, DNAJC3-DT, GGCT, RAB3GAP2, ATP6V0A2, SFT2D2, CHST15, YES1, FANCB, ARHGAP6, HABP4, QSER1, ADAD2, TASOR2,
PRAG1, ADAM10, C1orf198, FBXW2, GOLM2, RAD18, ZFAND6, H4C1, ZNF718, DBT, RNF103, SH3BP5, GULP1, CDKL5, CDH2, LOC100506282, UBE2E3, ZDHHC7, NTAN1, SNRPE, RNF128, PLEKHG3, PLSCR3, NEBL, ARAP3,
SEPTIN2, THRAP3, PVR, FEZ2, RRBP1, GPN3, FLNA, SEC11A, TMEM64, KIAA0930, MLEC, YAP1, C1RL, PKM, CFL1, GPR161, ZNF528, UQCRB, HSCB, TLR1, KANK2, CDH3, VWA5A, APOBEC3C, MRC2
